Set: CPC006 VCAP 24H-imd 0354-10.0
Species: Homo sapiens
Database: Enrichr library LINCS L1000 Chem Pert
Set type: genes differentially expressed after treatment with a drug or compound
Resource: https://clue.io/

Up-regulated or higher (202):
APEH, EZH1, CALM3, GNB5, DDIT4, CBLL1, ELP3, CLN3, ABL1, HIGD1B, ATG10, DNAH9, CDKN2D, CDK1, RPL31, PRKAG2, AMZ2, CPD, ELAVL1, CLEC11A, B9D2, ANKRD12, HRC, P2RY2, COCH,
ARHGAP28, ASCL1, SYNGR3, BUB1, HEMK1, CACYBP, NAXD, CACNA1I, SPDL1, CPA2, IGHM, AASS, NPEPL1, SOX11, SORBS3, LGALS4, CDH10, GTSE1, PLXDC1, CYP2W1, ACTL8, ITGA10, PLXNA1, PAX4, CHRNA9,
MPC2, RBM15B, CRY2, MVB12B, FOXRED2, ITGB3, AKT1, DPM2, P4HTM, CLCN7, ARID5B, DLGAP4, CRTC3, EDA2R, ENTREP3, COL8A2, TP53, DNAJC6, FAM53C, GNG5, APOE, ARHGEF18, BLTP1, FERRY3, ACTL6B,
PRCP, SYK, CEP72, NUBP2, STX1A, FBXL12, CEP97, SPAG7, TCF12, ARHGAP12, BNC2, COX7C, COL1A1, SRC, ALG8, HSPH1, CAPN10, PTK2B, DNMT3L, DCAF10, RNF34, AK2, CORIN, RFC5, CFAP45,
CDHR1, MELK, CBFA2T2, VWA7, CD81, RREB1, PPP1R14B, ANP32A, ATP5MJ, ADCYAP1, DARS1, INHBE, CHRDL1, EP400, ABCA1, BATF, TRIM13, CDK2, EDEM3, TANC2, ADRA2A, APBB2, AKR1C2, GTF2E2, DNAJB4,
ACTG1, INVS, GRIK1, EOLA1, RRP8, PPARG, CCDC92, PLCE1, CDC14A, BAG4, CA14, AP3S2, ERLIN1, C2CD2L, CRNKL1, CFH, HBB, CLTA, C11orf71, DSG2, JUN, ITGB2, SPP1, AMT, NOTCH1,
NQO2, RGS5, ADH5, SQLE, MNAT1, CA12, GAA, ARHGAP33, DICER1, PPP2R5B, CCKAR, GRID2, MRPL12, GNA11, CRBN, APBA1, SERPINB13, DPF2, H2BC8, PTGDR, HIGD2A, DNAJC9, WFDC8, CREB1, POLD4,
ECEL1, ITGB5, C5, ARHGAP32, ARHGEF3, STXBP2, UNC93B1, HLF, ITPR1, RPA1, CIZ1, CDC25B, FBXO9, CDK10, CCL25, ITGBL1, DLGAP1, CLPX, RPL18, EP300, ERG, RNASEH2A, CCDC59, EPN2, HSD17B11,
EIF5B, CASKIN2

Down-regulated or lower (186):
PLXND1, KIF14, ZC2HC1C, BTN3A1, DHRS7B, KNOP1, BHMT2, AMD1, EFCAB14, DBN1, CDC16, DCAKD, ANXA2, GATA3, RECK, GPX7, PSME2, KDSR, CD47, DDOST, ADAM5, CACNG1, DRD3, EVA1B, CNOT4,
PCM1, NUS1P3, CDC25A, GDF2, LSR, ELMO1, HMBS, RRP12, MTFR1, OXCT1, PSMG1, AFF1, RPN1, AGFG1, CYP1A1, DPY19L2P2, ACTB, ZSCAN12, GABRG2, H2AC6, CDK19, ATP6V0A2, GK, COL5A1, ATP8B4,
CDSN, FOLH1, TARBP1, HNRNPL, GUCY1A2, LINC01565, ACTR5, LAGE3, ELF4, TGFBR2, FEM1B, ZSCAN16, CYP2C9, ANXA2P3, CD86, CER1, ADGRA2, FGFR2, ARHGAP25, SACK1E, ATP6V1D, HR44, LINC01558, KIF22, UBE2L6,
ATP2B2, ANKRD13C-DT, IPO7, DUSP3, MACF1, AMH, FXYD7, COX5B, TFDP1, ACOX1, TRMO, DKC1, ADGRE3, GUCA2B, BAD, CHD9, ARAP3, ANKRD27, LYRM1, BCAR3, MFNG, HROB, CACNG2, TRAM2, FXYD3,
AGER, ABHD2, DAXX, NIBAN1, GFI1B, GPATCH3, ATP2C1, ARL1, H2AC8, EGFR, ARFGEF1, H2AZ2, CAPRIN2, P4HA2, CDHR5, ATP9A, CES3, DLK2, EIF1, CDC14A, ACSL5, ARMC8, CD84, MYL9, PRAMEF11,
ITGB5, TIMM17B, DEGS1, STAT5B, PIP4K2B, ACADL, EED, ATXN1, AURKA, SEC63, ADSS2, CPNE3, FRAT1, EXTL1, ZMYM2, ADRB2, SMNDC1, PRKACA, GTF2A1, GRK3, ANKRD36BP2, AP4S1, COPB2, FBXW4P1, FLJ11292,
EFNA4, APAF1, FRAT2, BIN1, GPRC5B, HLA-DRA, NR4A2, DDX27, FAM149B1, CDH18, AEBP1, KIFBP, CASC3, AGK, GMPR2, CTAG2, BLNK, DUSP4, IL1B, EIF3H, RPS6, ASB1, STMN1, NOLC1, ALAD,
CMA1, NALF2, FAM120A, ESRRA, BCL6, HNRNPC, GATA2, FERMT2, TEDC2, FRMD4B, FN1
